# Ranolazine_SW 1271

Organism: Homo sapiens
Source: Harmonizome dataset Tahoe Therapeutics Tahoe 100M Perturbation Atlas
Set type: drug perturbation
Association: gene-drug perturbation associations by differential expression of gene following drug perturbation
Measurement: gene expression by RNA-seq

Ranolazine perturbation in SW 1271 cell line (Tahoe Therapeutics)

Increased expression (100):
- WAC (WW domain containing adaptor with coiled-coil)
- TOP2A (DNA topoisomerase II alpha)
- ANKRD28 (ankyrin repeat domain 28)
- DSCAM (DS cell adhesion molecule)
- DNER (delta/notch like EGF repeat containing)
- TAS2R14 (taste 2 receptor member 14)
- GOLGA4 (golgin A4)
- TRPC4AP (transient receptor potential cation channel subfamily C member 4 associated protein)
- BIRC3 (baculoviral IAP repeat containing 3)
- LDHA (lactate dehydrogenase A)
- RSRC1 (arginine and serine rich coiled-coil 1)
- ELL2 (elongation factor for RNA polymerase II 2)
- CKAP2 (cytoskeleton associated protein 2)
- ZC3HAV1 (zinc finger CCCH-type containing, antiviral 1)
- EIF1 (eukaryotic translation initiation factor 1)
- HP1BP3 (heterochromatin protein 1 binding protein 3)
- ANKRD17 (ankyrin repeat domain 17)
- TAF1D (TATA-box binding protein associated factor, RNA polymerase I subunit D)
- BASP1 (brain abundant membrane attached signal protein 1)
- CRIM1 (cysteine rich transmembrane BMP regulator 1)
- ABL1 (ABL proto-oncogene 1, non-receptor tyrosine kinase)
- RB1 (RB transcriptional corepressor 1)
- UBE2E2 (ubiquitin conjugating enzyme E2 E2)
- MBNL2 (muscleblind like splicing regulator 2)
- ECT2 (epithelial cell transforming 2)
- PABPC1 (poly(A) binding protein cytoplasmic 1)
- ATP13A3 (ATPase 13A3)
- SMAD3 (SMAD family member 3)
- SEC24A (SEC24 homolog A, COPII component)
- PDE8A (phosphodiesterase 8A)
- FNDC3B (fibronectin type III domain containing 3B)
- TRIO (trio Rho guanine nucleotide exchange factor)
- TPI1 (triosephosphate isomerase 1)
- PPFIA1 (PPFI scaffold protein A1)
- CD44 (CD44 molecule (IN blood group))
- YBX3 (Y-box binding protein 3)
- NUP58 (nucleoporin 58)
- ZNF638 (zinc finger protein 638)
- ZSWIM6 (zinc finger SWIM-type containing 6)
- KIAA1328 (KIAA1328)
- MRE11 (MRE11 double strand break repair nuclease)
- PDSS2 (decaprenyl diphosphate synthase subunit 2)
- NUFIP2 (nuclear FMR1 interacting protein 2)
- IRAK2 (interleukin 1 receptor associated kinase 2)
- LRRFIP2 (LRR binding FLII interacting protein 2)
- RSF1 (remodeling and spacing factor 1)
- IARS1 (isoleucyl-tRNA synthetase 1)
- ATRN (attractin)
- ATP1B3 (ATPase Na+/K+ transporting subunit beta 3)
- CFH (complement factor H)
- FNIP1 (folliculin interacting protein 1)
- KMT2E (lysine methyltransferase 2E (inactive))
- PRP4K (pre-mRNA processing factor kinase PRP4K)
- DIAPH3 (diaphanous related formin 3)
- KIAA1958 (KIAA1958)
- CTNNB1 (catenin beta 1)
- ESYT2 (extended synaptotagmin 2)
- TTC19 (tetratricopeptide repeat domain 19)
- UBE2Z (ubiquitin conjugating enzyme E2 Z)
- HOOK2 (hook microtubule tethering protein 2)
- ABL2 (ABL proto-oncogene 2, non-receptor tyrosine kinase)
- WWTR1 (WW domain containing transcription regulator 1)
- UBE3C (ubiquitin protein ligase E3C)
- RASA2 (RAS p21 protein activator 2)
- RDX (radixin)
- BHLHE40 (basic helix-loop-helix family member e40)
- G3BP1 (G3BP stress granule assembly factor 1)
- MARCHF6 (membrane associated ring-CH-type finger 6)
- DHX36 (DEAH-box helicase 36)
- NAP1L1 (nucleosome assembly protein 1 like 1)
- AKAP13 (A-kinase anchoring protein 13)
- CPAP (centrosome assembly and centriole elongation protein)
- PPP6R3 (protein phosphatase 6 regulatory subunit 3)
- ZFYVE16 (zinc finger FYVE-type containing 16)
- ATG7 (autophagy related 7)
- ZC3H14 (zinc finger CCCH-type containing 14)
- RAB10 (RAB10, member RAS oncogene family)
- CAPRIN2 (caprin family member 2)
- IPO8 (importin 8)
- PCCA (propionyl-CoA carboxylase subunit alpha)
- CXCL8 (C-X-C motif chemokine ligand 8)
- CKAP5 (cytoskeleton associated protein 5)
- GNAS (GNAS complex locus)
- CHD1 (chromodomain helicase DNA binding protein 1)
- PHC3 (polyhomeotic homolog 3)
- RBM39 (RNA binding motif protein 39)
- ARL5B (ARF like GTPase 5B)
- MORF4L2 (mortality factor 4 like 2)
- TOGARAM1 (TOG array regulator of axonemal microtubules 1)
- UBQLN1 (ubiquilin 1)
- MATR3 (matrin 3)
- TOP1 (DNA topoisomerase I)
- CCNH (cyclin H)
- HDAC9 (histone deacetylase 9)
- DERA (deoxyribose-phosphate aldolase)
- UQCC1 (ubiquinol-cytochrome c reductase complex assembly factor 1)
- RTN3 (reticulon 3)
- NCEH1 (neutral cholesterol ester hydrolase 1)
- SEC16A (SEC16 homolog A, endoplasmic reticulum export factor)
- WBP11 (WW domain binding protein 11)

Decreased expression (100):
- HSP90AA1 (heat shock protein 90 alpha family class A member 1)
- GAPDH (glyceraldehyde-3-phosphate dehydrogenase)
- AKAP12 (A-kinase anchoring protein 12)
- HSP90B1 (heat shock protein 90 beta family member 1)
- MT2A (metallothionein 2A)
- POTEF (POTE ankyrin domain family member F)
- SVIL (supervillin)
- AGAP1 (ArfGAP with GTPase domain, ankyrin repeat and PH domain 1)
- EGFR (epidermal growth factor receptor)
- THSD4 (thrombospondin type 1 domain containing 4)
- MACF1 (microtubule actin crosslinking factor 1)
- NDRG1 (N-myc downstream regulated 1)
- NAMPT (nicotinamide phosphoribosyltransferase)
- VCL (vinculin)
- TMEM123 (transmembrane protein 123)
- ITGB1 (integrin subunit beta 1)
- TMSB10 (thymosin beta 10)
- IGF2BP2 (insulin like growth factor 2 mRNA binding protein 2)
- PFN1 (profilin 1)
- GBE1 (1,4-alpha-glucan branching enzyme 1)
- CSNK1A1 (casein kinase 1 alpha 1)
- SEMA3A (semaphorin 3A)
- RPLP1 (ribosomal protein lateral stalk subunit P1)
- RPS3 (ribosomal protein S3)
- NT5E (5'-nucleotidase ecto)
- GPRC5A (G protein-coupled receptor class C group 5 member A)
- P4HB (prolyl 4-hydroxylase subunit beta)
- DYNC2I1 (dynein 2 intermediate chain 1)
- SLCO4A1 (solute carrier organic anion transporter family member 4A1)
- RBPJ (recombination signal binding protein for immunoglobulin kappa J region)
- DLGAP4 (DLG associated protein 4)
- TAOK1 (TAO kinase 1)
- SP100 (SP100 nuclear body protein)
- EIF2AK2 (eukaryotic translation initiation factor 2 alpha kinase 2)
- ITGAV (integrin subunit alpha V)
- HSPA9 (heat shock protein family A (Hsp70) member 9)
- ASPH (aspartate beta-hydroxylase)
- ABR (ABR activator of RhoGEF and GTPase)
- ARID2 (AT-rich interaction domain 2)
- NCOA6 (nuclear receptor coactivator 6)
- PDIA3 (protein disulfide isomerase family A member 3)
- AHNAK (AHNAK nucleoprotein)
- KTN1 (kinectin 1)
- SLC38A2 (solute carrier family 38 member 2)
- TPT1 (tumor protein, translationally-controlled 1)
- EEF2 (eukaryotic translation elongation factor 2)
- PRRC2C (proline rich coiled-coil 2C)
- SOD2 (superoxide dismutase 2)
- TCF12 (transcription factor 12)
- TUBB4B (tubulin beta 4B class IVb)
- CALR (calreticulin)
- ERC2 (ELKS/RAB6-interacting/CAST family member 2)
- TPM4 (tropomyosin 4)
- FTH1 (ferritin heavy chain 1)
- PDE10A (phosphodiesterase 10A)
- RORA (RAR related orphan receptor A)
- NR4A3 (nuclear receptor subfamily 4 group A member 3)
- ITGA6 (integrin subunit alpha 6)
- EIF3A (eukaryotic translation initiation factor 3 subunit A)
- PARP14 (poly(ADP-ribose) polymerase family member 14)
- NSRP1 (nuclear speckle splicing regulatory protein 1)
- ASH1L (ASH1 like histone lysine methyltransferase)
- PJA2 (praja ring finger ubiquitin ligase 2)
- UGCG (UDP-glucose ceramide glucosyltransferase)
- RIN2 (Ras and Rab interactor 2)
- SBF2 (SET binding factor 2)
- IFITM3 (interferon induced transmembrane protein 3)
- TIMP1 (TIMP metallopeptidase inhibitor 1)
- FN1 (fibronectin 1)
- BRAF (B-Raf proto-oncogene, serine/threonine kinase)
- DPYD (dihydropyrimidine dehydrogenase)
- ACTR3 (actin related protein 3)
- TES (testin LIM domain protein)
- ERBIN (erbb2 interacting protein)
- ELF2 (E74 like ETS transcription factor 2)
- GNAQ (G protein subunit alpha q)
- ZRANB2 (zinc finger RANBP2-type containing 2)
- HERC4 (HECT and RLD domain containing E3 ubiquitin protein ligase 4)
- HLA-A (major histocompatibility complex, class I, A)
- SENP6 (SUMO specific peptidase 6)
- SKIL (SKI like proto-oncogene)
- WSB1 (WD repeat and SOCS box containing 1)
- UBE2R2 (ubiquitin conjugating enzyme E2 R2)
- DEK (DEK proto-oncogene)
- ANXA2 (annexin A2)
- HELZ (helicase with zinc finger)
- HMGA2 (high mobility group AT-hook 2)
- FNDC3A (fibronectin type III domain containing 3A)
- PTK2 (protein tyrosine kinase 2)
- RPLP2 (ribosomal protein lateral stalk subunit P2)
- COPB1 (coat protein complex I subunit beta 1)
- RLIM (ring finger protein, LIM domain interacting)
- SLC25A36 (solute carrier family 25 member 36)
- NBEA (neurobeachin)
- SDC4 (syndecan 4)
- MYOF (myoferlin)
- CCND1 (cyclin D1)
- BCL9L (BCL9 like)
- PRKCA (protein kinase C alpha)
- UBA6 (ubiquitin like modifier activating enzyme 6)
